Organism: Homo sapiens
Source: Enrichr library RummaGEO DrugPerturbations 2025
Set type: genes differentially expressed after treatment with a drug or compound
Resource: https://rummageo.com/

Up-regulated or higher (1147):
REL SLC6A15 CTU2 ACSF3 SEC23B TMEM171 PECAM1 CRLS1 FAM20C DUSP11 IRF3 DNAAF3 MB RTL8B DCBLD2 AGA WDR20 RPL14 ELF4 ASL DNAAF9 RFLNB NEXN TSC22D2 SH2D4A
PALM2AKAP2 TCIM ADAT2 PLAU PAQR3 HOMEZ ATG14 HNRNPA1 RPP38 GFM2 NFIX SLC10A3 TRAPPC6B ACSL4 HOXD9 HMX2 STK35 RPL35A CNOT1 CASP4 ABL2 APOBEC3C ZMIZ2 PHLDB2 SCO2
RPS12 PLCG1 PPARG MED14 SLC2A12 SNRNP70 DOCK11 PIEZO1 PSKH1 UACA AMPD3 DYNLT3 KIF16B KCTD9 HIBADH TMEM9 LRRC17 UBE2H PRDM1 FKBP7 RBMS1 THAP6 TPBG RASL12 PLEKHA5
EIF2S2 IKZF3 SLC25A6 SERTAD3 WDR1 FLII PCDHGA10 SNTB2 RPL11 HTN3 PKN3 RPL19 CMTM7 USP45 KRT32 POU2AF2 MOSPD2 LCN2 OTUD1 RLIM VPS16 ARFGEF2 TNS3 CD22 RPS15A
DYRK2 FNBP1L NOX3 SAMM50 HRCT1 CDA GPRC5C CSF2 S100A13 NAA20 DOCK5 RBM47 RPL10A SNX5 GPR68 CASTOR1 MRPL13 ANKRD11 RASL10A UNC93B1 WWC2 COX4I1 ARMC9 RWDD2B NTF3
NUAK2 RGS2 DDX27 FURIN HMX3 ACTR2 RAB27B SNAPC4 CCNDBP1 PHLDB1 NREP PITX2 STK38 LRRC8E TPCN1 GATA4 ZDHHC8 STYX RASGRP3 AJUBA TBX20 ZFYVE21 PPM1F PTPN14 DRC4
KDM1A UNC93A ZNF23 SH3BP5 ARID4B NUB1 FBLN1 FLYWCH2 NEK7 IRF1 TAX1BP3 CNOT6L OSBPL3 STEAP1 TPT1 RPL23 MYC SRP54 FSCN1 CARD10 RFXANK ITGA4 CP HOXD10 FBXW4
CDC42EP1 CRABP2 EDC4 TK2 COQ9 NR2F6 PADI3 PLEKHN1 TIMP1 CDC42EP2 MPLKIP ANXA4 ERGIC3 PDGFC WFDC3 CACNG6 ARHGEF28 STK17B PCNX1 SETD3 IL4R PRR14L LRRFIP1 YTHDF1 RPL34
C6orf141 PSMB10 IGFBP6 IARS2 UHMK1 VPS37B PARP12 GK5 TBC1D8 CTSB RPS21 CCNO UPF2 TOR4A GALNT6 STEAP3 SH3BP1 CYP2S1 FGD6 RPS3 RPL9 SELENBP1 TIFA SLC35A2 IGFBP1
NKRF NRP1 SLC16A3 SLTM DHRS4 SOCS5 CEP170 PRAC2 CCZ1B YTHDC1 RBP1 ARHGDIB ANXA1 HBP1 TSPAN31 LRATD2 TBL1XR1 FOXA2 RASSF3 PPM1A NBPF10 PTPN12 SRXN1 NUTF2 HAPSTR1
LDHD RPL37 LMF2 GBE1 RYR2 RASSF8 ASS1 ADSS2 COLEC12 SLC35F2 BIRC2 ARRDC2 DSTN MAML3 CNST RPL36 PAX8 RBFOX2 ETFA SLC7A5 SP100 P3H2 LARP4B NAMPT NDUFAF2
NECAP2 NCOR2 OSTF1 SMIM26 KTN1 TP53BP1 RPL36A SLC38A4 CNOT12 MEAK7 STARD13 COL6A2 MBNL1 KRT80 RAI14 TRIM55 COQ8A SNED1 ETFB TTC7A ANXA3 SLC25A35 RNF166 TOMM34 PHOSPHO1
RTL10 FHIP2A SYPL1 SLC1A5 RNF135 ADM SIK2 TARBP1 TAGLN2 AK5 CNN2 BTN3A3 SLC25A37 KMT2A COL5A1 SPHK1 HTRA3 RBL2 WFDC10B ITPRIPL2 TOM1L2 SUMF2 RASGRF2 TTC29 OLFML2A
SEMA3A MFAP2 FKBP1A BCL9L CNN1 SH3RF2 GTPBP4 THOC5 TBC1D10A UBXN7 CBFB LDHA RPLP1 RAP2C TSFM SLC5A3 RPRD1B SF3B3 UBA6 EIF4EBP1 ZG16B EGFR H2AJ B4GALT1 RPS6
ATXN3 MTHFD2 IGF2BP1 NANP DPEP2 PRR5 TAF6 LOC102724560 PTGES EDEM3 VAT1 EEF1AKMT3 CDH5 PDLIM1 PAPLN CROT ATP5MJ PCMTD1 HYKK CHKA CDC42EP3 WDR45 NEMF PFKP NUDT5
IER3 SLFN5 MICAL3 KCTD1 MRPS6 CHMP1A EGLN3 MAP7D3 CCN2 DDX3Y RPLP2 DGLUCY ESF1 MGST1 APMAP PAWR CABCOCO1 PLPP6 GLI2 IRAK2 NFKBIA PTPN18 BCL2L2 AIDA PSMD5
VASH2 CEBPZOS IP6K2 NPM1 CIAO2B DNMBP PRKAG2 PRRG1 DPH1 MIGA1 RPL13A EBI3 TCEA3 SHROOM1 SYNC CD24 AKAP9 SLC38A7 RPUSD4 IGFBP3 FMN1 LUZP1 PKD1 PLIN2 CYBA
RMND1 ANKRD28 JOSD1 WDR26 RNF24 NIPSNAP1 RRAD RBMS3 ZBTB1 LZTS2 ARHGAP9 MAFK TPRG1L BCL2L1 UBA1 MTFR1 KARS1 HOXD12 FDCSP KCNK6 PSG9 MAGEC1 VPS35 ATRN SERF2
MOB1A MMP2 TLR6 METTL22 AOAH HOXA6 RPL26 RPL27 RPL4 PTGES3L TNFSF18 BLK BSG ACTR10 OTUD7B MYSM1 TFDP2 SYDE2 STX1A SPG21 CMIP HIC1 RAB27A RPL37A SH2D1B
HEG1 OS9 RPL18A ACCS FERMT2 RASSF7 MYL6 MAP3K21 THSD4 TMPRSS11E EOGT AKAP10 HOXD11 MICAL2 TPD52L2 TSPAN13 DYNC2H1 TCIRG1 UBE2Z HPS3 ACTN1 HNMT ERO1A TGFB1 MANBAL
ARHGAP45 CRIP2 HACD4 N4BP1 MKX MAVS SH2D5 ALDH3B1 RBM39 FTSJ1 MTFMT ELP2 PLS3 TRMT1L FHL2 CTSA SLC14A1 PERP DYNC1LI2 HSPB1 QPRT CUL2 TTC8 CARHSP1 ANKRD26
BMP2K CDKN2AIP ELK4 STAM ZNFX1 RPL36AL BAZ2A SEC23A SMARCD2 WARS1 HEXA GBP1 AGAP3 ELOVL2 ARHGAP28 SDC4 MSL3B USP53 SLC9A7 ARPC5 POTEF CCDC33 MYO1E DMRTA2 CCDC102B
DCAF4 KANK2 GFOD2 ENKD1 ERICH1 GOT2 DLC1 GRPR HOXB8 PIP4K2C IFI30 ACD CORO1B RPS6KA6 KIAA1217 CTNNAL1 ATP5F1E HTATIP2 MAFF DPYD LRCH4 NEDD8 IRF2BP2 CDKN2D MOV10L1
IVNS1ABP GCHFR GUSB TMOD3 OPTN HIPK3 TASP1 LY6K CISD1 ARHGEF1 ZC3H12A KLHL36 RNF217 DDX24 CDKN2C CBY1 UNC45A STAT6 TMEM87B TOB2 RHBDF2 COG4 PPP2R1B TM4SF19 RPL7
RPS24 PDE5A ANKRD27 CSNK2A2 RTL8A SERPINB1 COL7A1 NRIP1 CDKN2A USP36 ST6GALNAC6 RAB12 BECN1 MMACHC MAGEA3 PABPC4 MICOS10-NBL1 DNAJB6 GLMN ZFX KCNMA1 BCL10 ARRDC3 IGFBP7 VEGFC
PFDN4 LY6E EVA1A CCDC85B HOXA3 ZNF217 TRHDE CDK6 CALM2 CBFA2T3 ACAA2 INSYN2B GOLT1A MGST2 NTAN1 SLC11A2 SLCO2A1 RANBP10 TOR1AIP2 CDS2 GLS2 DKK1 SEMA3C CSTB TMEM230
MYL12A RCOR1 NSFL1C KDSR ZFAND5 ELMO3 RFTN1 PLXNB2 GPKOW PCDHGB6 MSRB3 AKT1 MOV10 TLX3 RRAS2 CPNE7 NXN MNX1 ST3GAL1 TRIP6 IFNGR2 PTPRA MEOX1 SLC30A7 GJA3
KHNYN EHBP1L1 ARPC2 RPS9 TNFRSF10A CLSTN1 HMGA1 MAPK12 RPS29 SEC11A MYLK HECW2 TIMM9 KLHL5 OGFOD1 LIPG KIFC3 UBALD1 LTBP1 RSL1D1 COL18A1 CA5B RTL8C FERMT1 TPRA1
RPS10 AVIL TOGARAM1 SEMA3F ENTPD5 CYB5R1 NEK9 DNAJA2 YBX2 BTBD7 RPL17-C18orf32 CALHM2 ABCC1 RNPEP PSME3IP1 RNF43 CAVIN1 ATP8B2 EXT1 FOXL2NB ALX1 CCDC125 BZW2 HPCAL1 RIC1
ERC2 XRN2 TGIF2LX ITGA11 PTTG1IP DDHD2 TNF CDC73 MAX VAX2 TACR1 TMC6 EIF6 RPS28 FAM24B JUP PGRMC2 TMEM123 CUX1 ZFHX4 CDX1 ATP6V1B1 TCF7 H1-0 AP1G2
PSMF1 POLR2C CAPN2 CSRP1 DDR2 F2RL1 EZR ERRFI1 FHOD1 RPS18 MAP3K20 CRACR2B SOCS1 HERC3 SMURF2 PARVG EIF2S3 SRF ELL2 KCNN4 HLTF WNT5A VASP MSX1 PLP2
TPM2 DEMA1 FLNC CCDC28A PAX9 ITM2C RSU1 FAM241A GATA2 AKR1C3 ADCY7 ZFPM1 PITRM1 FBXO31 SNAPC1 CRNKL1 NPRL3 MLKL PDPN ADISSP TMEM25 CXCR4 ISCA2 AQP3 GPATCH2
NLRC5 ITPR3 SEMA3D PPP1R12A NUBPL HOXD3 MORC3 COL16A1 DPP7 AMMECR1 PSME1 ARPC1B ZP3 RPL39 NUMB RPS27A TLX1 ARL17B THOC2 RPL38 LYST RPSA2 C14orf119 SLC35D4 KCNH8
RPS23 CEP250 C11orf21 DDRGK1 LGALS1 PRDX5 AOPEP XPC RPS27 MRPS26 UTP6 FOXC2 FGD4 TVP23C-CDRT4 ERCC2 VKORC1 EEF1A2 GBP2 ZNF335 MAP3K9 STAMBPL1 ZNF600 TBC1D20 RSPRY1 MTR
ACOT9 B2M C20orf141 HSD17B2 DYRK1B OLFML3 CDC42BPB PRICKLE3 NF2 RPL18 ANXA10 RAP1B PDLIM5 SUMO2 TBX15 NPC2 SIPA1L3 MBIP SUN1 NKX3-2 PLEKHA6 DTWD1 COL5A2 SAV1 NCOA3
NMT2 FOXF2 GSDMD WTAP ETS2 PLA2G15 PITPNB PPP1R13B CEP170B C2CD2 BCAR3 WDR25 PMAIP1 TRADD THBS1 CST3 TRPC1 DLX1 ATG7 NFAT5 DLX3 TBX1 CASP1 CYLD EPHB4
LAMC2 CPNE1 TAF1C PTHLH CAPZB HOXA11 LMLN DMRTA1 PKP3 PDLIM4 GPR20 INPP4B GUK1 DSE HERPUD1 CPNE8 VCL SLC43A1 CDK10 COMTD1 DAD1 FAM3C ARID3B SOCS6 ANXA2
TXK TEX36 HPRT1 INF2 ZC3H18 PRPS2 GRN SYNPO FBH1 TMSB4X MAP3K3 LLGL2 TRIM25 TSC22D4 COTL1 ARFGAP1 RPS7 DPP4 ZDHHC12 ARFRP1 PPIP5K1 IST1 GCH1 RPL22 DCAF6
TXNRD1 GXYLT2 WDR37 ANK3 IDH3B CAB39 EXOC6B P2RX5 CDIN1 CARM1 RPH3AL ATXN1 WASHC4 FBXO32 MRPL16 LTB PHYH NFE2L3 FTO ABLIM3 SNX21 L2HGDH FOXL2 SPNS1 TRIM38
MEIOB MRPL45 AADAC FAM171A1 MORF4L2 RPS19 DACT1 RSL24D1 SERTAD2 RANGAP1 GRB7 TCF25 ISL2 AXL MYADM OCRL TRABD PRRX2 EBF1 VPS4B MBOAT7 RTRAF SLC38A2 HACD1 AMFR
HHIPL2 HMCN1 PFKL IRS1 SWAP70 RBM24 WNT11 CCDC122 JAG1 SBSPON RIN2 ARCN1 CCL2 NOL4L BCAR1 ADGRF4 IFT46 TNFRSF11B FCF1 UROD TRIOBP MMP23B RPGRIP1L MTHFD1L TOMM20
C20orf96 GATA3 SKAP2 CES2 MBTPS1 ITCH DLST PSME2 THAP4 STOM YDJC DPT PRNP RIPOR1 NHERF2 RASGRF1 PTGER4 SMAD6 DNAH11 TSPAN4 ARID5B PDP2 NEDD4 TFB1M SNX6
MGAT5B UCP2 CD38 CPT1A ZNF436 NHSL3 SERPINF1 MIDEAS SLC2A4RG DCLRE1C IQSEC2 PDLIM7 MKNK2 MMP12 LASP1 TEX13C FLT1 SIGIRR KCTD5 C1QTNF7 ENAH IL6R SYNJ2 SH3TC1 PHAF1
CCNG2 ZC3H7B MFAP4 ARHGAP24 PHKA1 COG1 MCIDAS VAMP5 RARG SLMAP TIPARP EAPP MOB3A PTBP3 RBCK1 FLCN PHC3 SPTLC2 H3-7 PDCD6IP KIAA1671 PCID2 DNTTIP1 NUDT21 DEF8
TTPAL LATS2 PCDHGC3 MLPH TPM1 SYT14 CARD11 GFPT2 PCOLCE EPS8L1 RPS16 SPG7 RBM20 RPS4Y1 SLC4A7 EDN2 RPS17 GZF1 PCDH18 RPS4X DHX34 STRN3 VDR SERPINB6 GINM1
FERMT3 WDR44 TXNRD2 ZCCHC3 SOX12 DUS2 ST3GAL4 GULP1 CDKN2B ABRACL METTL1 FAT4 TRERF1 EEF1B2 NOB1 DHX38 APRT CBX6 TAF9 TAF7 ATP6V0D2 TSPO

Down-regulated or lower (1483):
NRG3 PIEZO2 CHRFAM7A TENM4 TMEM35A RAP1A ATF6 ZNF24 FBXO41 DSCAML1 RBSN TMEM200C DHX40 PLCXD1 FBXO25 DAG1 COL11A2 AFDN MCOLN3 MCF2L SEZ6 MMP1 UBB QKI FDPS
LHFPL6 TMEM175 RADX MAN1C1 STMN3 MYORG LRRC4C TSHZ3 HES6 FYN SLC4A4 NUP210 GRM3 GRID2IP TBL1Y GPC2 RGS22 CALCB BRSK1 SYN2 SETD9 IGSF9B UGT8 KCNH3 ELFN1
TBC1D14 NALF2 IKZF2 TMEM222 PLCL1 PRR23D2 MGMT PLPP7 PODXL2 BUB1B-PAK6 HSF2 PITHD1 ZMYM2 ABHD10 TSHZ1 RAPGEF2 VWA8 CYP39A1 CLCN4 PRKAR1B RAB3B ACSL3 ABCA2 HPCAL4 TRIM24
LZTS1 KCNJ9 NKAIN1 EPB41L1 SOX2 MATN2 ABHD2 PCDHA6 CENPVL2 STK32A CCDC136 ARHGEF3 HSPA12A CRYGD FAT1 ATPAF1 KLHL42 PAX3 MORC4 SLC1A6 CRISPLD1 GDF10 ENTREP2 BMPR1B ING1
SV2A DPYSL4 ZBTB16 PPP1R12B ZFP82 RFX4 ZUP1 SLC16A14 ATP9B SAMD8 PCDHGB4 ZNF512 ZNF649 EPCIP RAPGEF1 MYO3A ATP13A5 CCDC106 FOXJ1 ZNF620 ZCCHC12 CORO2A AGTPBP1 EPB41L4A SOX8
DRP2 PCDHB14 CDC50A WNK3 ZDBF2 NPPC JAZF1 ZNF347 AZIN2 TCHH ARHGAP6 THBS4 ARK2C BLTP2 PDCL2 MAP3K13 LCMT1 RCAN2 CELF3 CD247 SEMA6B NAA16 SPIRE1 RTP1 DGCR2
LEPROTL1 DTX1 EXOC1 FAM181B TRIM48 BARHL2 ANGPTL1 TMEM165 FLOT2 SLC25A21 TMEM71 ZNF254 KIAA0232 HSD17B4 DIS3 ZC3H13 SEPTIN8 CELSR2 NPY5R CTBP2 DEUP1 WIZ NOVA1 MGAT4A CEP57L1
AP3M1 SCD SLC6A11 ASGR1 RNF157 TRAPPC14 ENPP2 FDFT1 RARRES1 TES STK33 SESN2 GABRG3 LRP6 PNMA6A ITPK1 CCND2 NXPH1 GPR50 ZFAND4 PABPC1L2B NCAM1 ZNF320 LARGE1 CAB39L
PPP2R2B LOXL3 SLC30A9 SMAP1 DYRK4 LMO4 TMEM200A BTN1A1 PLAT PNMA8A LHFPL3 SOX21 RBFOX1 PAOX DHCR7 SYT4 GRB14 ARVCF KRT222 SLC6A3 MEIS3 RNF180 INAVA FGD3 SGSM1
AIF1L ZBTB7C ACTR3B IGDCC3 ZNF821 TMEM37 KCNC1 KPNA5 P2RY1 TCEA1 PRR29 FASN C1QTNF2 JAKMIP2 CACNA1G ZNF385D GRIA2 RING1 ARNT2 MTSS1 SMIM38 ANKS6 C17orf58 ST7L LRRN3
APBB2 STX12 KHK SEC24C RNF128 LRRC55 CORIN TMEM248 JPH4 SOWAHA RBP4 NAXD CDH4 CHRD MUSK SOX6 ZNF185 NAP1L2 CCDC149 VWDE ASF1A ADAM22 FAM168A ABLIM2 PLXNB1
AGTR1 GIPC2 DRAXIN DLK1 PRPF38A CRACDL RAB39A PCDHA1 FGFR3 TMEM45A AIM2 SLC38A12 RPL17-C18orf32 NFASC SORCS3 TM7SF3 SESN1 TMEM170B SAP18 COL23A1 KAT2B SLC35E2B WNK2 ZNF559 SLC4A8
JAM2 KCNT2 SLC27A3 FAM234B RNF175 ADAMTS12 CDK5RAP2 ELMO1 MCTP1 SMARCD1 KLKB1 PLD5 ZNF860 ZNF501 CX3CL1 DAPK2 RORA UBXN2B ARHGEF10L TNFAIP6 BEAN1 IGSF21 ADCY8 PLEKHA4 NEFH
ZNF154 SELENOW SMIM45 NLK DAZ1 SLC22A16 SGPP2 PGR NR0B1 CAMK2N2 DCLK1 GLDC ATP8A2 CYP2J2 LGI3 ROBO2 GDI1 PCDH20 AREG KCNJ8 FKTN GPR88 VEZF1 TACR3 GABRA2
POU3F1 CYP2U1 DPY19L2 LCORL FZD10 TMEM150C GPR153 HNRNPLL SC5D PAFAH1B1 PIGU RGS19 NLGN2 ANK2 METRN FCHO1 MEGF11 TNN ZNF595 KIDINS220 FOXA1 NYNRIN SLC9A3 MACROH2A2 SLC18A2
TNS1 ASTN1 SLITRK3 UBE2E2 LRRC3B FOXE1 STMN4 MYEF2 MAB21L1 TXNDC15 TMEM184C SPPL3 PITX3 EPB41L3 FUZ TCERG1L LRRTM2 CACNG1 ZNF582 FRMPD3 KCNA1 TTLL7 SDC3 PHACTR2 SCRN3
LGR5 RNFT2 ZIC1 SHISA8 CRACD MSMO1 DCTN4 NEXMIF PANK3 SCN1A SBK1 ATRNL1 TOX3 NFATC1 MAP6 KAT7 NR6A1 CYRIA TPPP BACE2 PBX3 YWHAE MAP7D2 GAS1 RNF40
GPR161 RPRD1A CYP4X1 TMEM121 TBC1D1 IPO8 SERP2 CXXC4 CREB3L4 KIRREL3 SLC16A10 BTBD9 BACE1 SHF EPC2 TMEM108 TCF12 TWF1 NOD2 CSGALNACT1 KANK1 GDAP1L1 METTL9 SLC7A10 FAM131B
LRFN2 ZIK1 CACNG8 CLDN10 PTPN5 SLC49A4 MOCS1 RIMKLA PLPP3 SESN3 BEND5 LDLRAD3 ATF7IP PRR18 ECRG4 DLL1 FAM171B SOBP ELOVL5 LDHAL6A MYH7 NANOS2 BAMBI RIMBP2 GASK1A
CLEC2L RGMA MAF PCDHGB3 NDFIP1 EFHD1 MYCN MMP17 IDI1 PROC ZNF492 HRH2 SOX18 ALDH9A1 ANKRD44 SCG3 TRIM13 PLPPR5 IQGAP2 INPPL1 LRIG1 ZNF367 HEPH TNKS PRKCQ
PHYHIPL DCAF12L2 TMEM33 CCDC30 LPCAT1 C10orf90 PEG3 KCNQ3 PAG1 AKIRIN1 TRIM37 TCEAL2 PXYLP1 ATP2B4 SPRY3 TMEM198 FAM13C CADPS2 ZNF780A SNCAIP ABAT ASIC4 PCDHB11 STOX2 MVB12B
FAM222B BBLN CNIH2 TBC1D9B NRCAM TMEM97 KCNJ4 IQSEC1 CNTNAP2 GALNTL6 EFNB3 RUBCNL ACACB SLC22A15 LDB2 KAT5 MAMLD1 ABCA3 SLC25A23 MRPS18A PJA1 CSPG4 ADCY1 KCNK9 PHC1
MAML2 WFDC2 ST8SIA4 MMAB EPHA5 ACADL ARHGEF9 MAP3K1 TRIM71 RWDD1 CHI3L2 DPYSL5 ARHGAP32 TP53I11 HMX1 RAB14 ZDHHC17 MAGI3 TCEAL7 DNAH9 ST8SIA5 AMER2 ZNF439 KLHL32 ZNF772
ZBBX RB1 PPARGC1A ITM2A RUNDC3B OPCML RXRG PTPRZ1 ARHGEF2 MAPRE2 SLC18B1 KCNA5 FBN3 SARAF STXBP5L RAB3C SLC10A4 RBM22 ASAP1 TCF7L2 NTN1 SEPTIN3 ARHGEF5 EPSTI1 POLDIP3
TMEM54 OR2H2 ZNF660 AFF3 VPS45 TSC22D1 TRPC3 SKA2 AGAP1 HCN4 EFS TUBB4A CNTN2 USP11 ZNF43 SYT16 CBLN1 PTPRG APH1B FMN2 LRRC75A NKIRAS1 GABRQ SPMIP6 PROSER1
RASGRP2 RIMS3 ZDHHC20 KCNA6 CD302 SHOX2 FXYD6-FXYD2 CYFIP2 DDR1 PCDHGB2 SLC18A3 CLASP2 SPAST ANO5 DIRAS2 DACH2 PM20D1 CHRM3 PDE9A IGSF11 NDFIP2 CNKSR2 ZNF292 RSPO2 PWWP3B
PABPC1L2A POU3F4 TTC28 CNTNAP3B GALNT8 APBB1 AFF2 TDRD6 GRIK4 FBXO10 ACAN FAM222A ACKR1 C1orf115 SMARCC2 DCC ITGA1 CIB2 NXT2 CRHR1 PLEKHA7 SGCB ENHO TUBB2A ADRA1B
LRPAP1 CRABP1 CTBP1 TMEM220 UNC119 DGKI ZNF519 CNTN4 SERINC1 EIF2AK3 SOWAHC LYRM2 TMIE ITM2B SRGAP2C DCHS1 UBE2QL1 SATB1 LYPD1 CHST6 CHST3 METAP2 ZNF641 CERS4 ARHGAP20
PTK2 REEP1 BEND7 URGCP-MRPS24 LPIN2 GPRIN3 MAPK8IP1 CYP7B1 SOS2 LRRC4B ASPNAT ZEB1 CNTFR DUSP16 CADM4 MBOAT2 DAPK1 MARCHF6 DGAT2 GOLGA7 KHDRBS3 ZNF311 TMEM86A LINC02798 LSAMP
ZNF197 KIFBP LPAR4 GPC3 EHMT2 KIAA1958 PLA2G7 MEF2C MREG CHIC2 ATP6V0A2 FBXW8 MEGF8 MTMR9 FAXC CSRNP3 DNMT3A USP38 QRSL1 GLB1L2 CLXN LINGO1 SASH1 TMOD2 CLOCK
PTPRD ZNF445 GRID1 DPY19L3 PDE7B CCDC184 EMB ATAT1 ENDOD1 FAM169A NKX1-2 DACT3 BNC1 PCDHB12 SPTSSB NUDT3 AP3S1 NIN ZDHHC23 TIPE3 ERBB3 STAU2 PTPN20 TSPAN5 SLC9A2
WASF3 NPTX2 SPSB4 CAPN5 TAOK1 NAP1L3 PREX1 SYNDIG1 COLGALT2 FAM120AOS PARD6G TSPYL4 MSI1 CTHRC1 CNPY3 FAM193A NPY KCNQ4 ZNF572 VAT1L CYB5R2 HUNK SRP72 ZDHHC21 NICOL1
TYRO3 FRRS1L IGLON5 KCNH8 LRRC3 ADRA2A OLFM1 PEAK1 DNAAF3 MRS2 IDH3G XYLT1 AASDH TMEM154 AFAP1L1 PNMA3 INPP5F ABTB2 MAPRE3 S1PR1 MAD1L1 ELAVL4 APBA1 GIT1 TNRC6C
KCTD20 TMEM100 MUC20 SYT17 PGAP1 MTCL2 ADD1 CCSER2 LYNX1-SLURP2 IL18R1 ZNF510 ST6GAL1 NPNT BRSK2 SLC45A4 TMEM132D MAOA DOK1 STRN TSPAN11 FAM110C RIMS4 RET DPP6 RGS7BP
TSPYL5 TMEM229A PDE10A PEA15 NBEA SESTD1 DCUN1D4 RHBDL3 SGCD CAVIN4 GALNT15 CILP NELFA ANGPTL2 TMEM94 NCKAP5 ZNF428 KCNK10 ZNF333 TRIM67 INHBB CACNG4 APLP2 ATP1A3 PGM2
RAB15 NLGN4X CCNA1 PARP11 BRME1 AKIRIN2 VPS52 NEURL1B FZD9 KLHL7 DGKK C1orf226 MARK1 ZNF260 SHANK2 BARX1 TRIM49B PPP1R14C MYRIP PACC1 ADGRL1 ANTKMT MT1E DTNB GREB1
CLIC6 CACNA1D ZNF518B MAGEL2 DNAH2 NOS1AP ZNF275 IL10RA PENK KLHL13 PCDHGA7 RNF141 ARMH4 ACKR3 PABPC5 FBXO42 ZNF671 CERS1 CEND1 SLC39A6 LGR4 PDE1B SOX1 SEPTIN2 PCDHB10
KCNAB3 KBTBD7 LRATD1 AUTS2 RBM18 PCDHB3 DUSP28 LMBRD1 SUGP2 ZFPM2 SH3GLB1 TMEM131L RUBCN DAZ3 MSI2 JHY OCIAD1 ZNF536 MARCKS SOD3 GAL3ST3 RTN4RL2 ACSBG1 PRDM11 ADAM17
LRIT2 TEX14 FOXB1 FAM47E-STBD1 CYP51A1 GPR150 C1QTNF4 AJAP1 PKIB GNAZ CYP4V2 DHRS13 SQLE ZNF354C ABHD3 STK26 FNDC3A FBXL7 GABRA3 SNN PIK3R3 KBTBD6 SCN3A ZNF83 DNAJB2
RTKN EYA1 CDC42SE1 NT5E PDZD4 GYPC RIMKLB ADGRG1 STX17 LGALSL TMBIM4 NKD1 ABCB4 PTPN3 ZNF431 FGFBP3 SMIM18 NTM ZFR TAFA5 SLC27A2 ZNF618 BCL11B ZNF528 SGPL1
TMEM240 LMBRD2 KCNS3 SALL3 NPY1R DUSP15 ARRB2 LAMP5 SOX3 CARMIL3 PNMA8B TMEM130 MERTK DCP2 SCUBE3 GDNF CFAP97 PHLDA1 SMOX STXBP6 HVCN1 ZNF678 NTS CCDC160 OSTM1
RBM11 ASIC1 NEIL2 DMAP1 CIART FAM163A C2CD4D SCN4B ABHD13 BEND6 PCDHB2 CYYR1 TIMM10B USP46 ZNF219 EIF4EBP2 PTN VANGL2 FA2H VPS37D E2F5 CPT1C RASGEF1C GRID2 ATP6AP1
PCP4L1 FAM149A ZNF682 MICU2 PROX1 THYN1 ZNF442 ASCL1 ACACA PHF21B SLC29A4 DDX25 CDKL2 CARMIL1 TAPT1 SLC16A2 ERC1 GDF11 PPM1L MCRIP1 RAB43 TRIM6-TRIM34 SLC7A8 FAM89A TMEM132C
MAN1A2 GABRA5 ZNF189 ADD2 WFIKKN2 PALLD SLC68A1 SLFN11 CEP135 FOXO3 ZNF704 MOB3B CDC40 EBF3 CLSTN1 PAICS NLGN3 RIBC2 DNAJC15 CORO2B FRAT2 PCDHAC2 MAP2K6 TMED5 HS2ST1
SYT6 GNPDA2 ACVR2A DTX4 NMUR2 ITGA7 SLC25A48 COBL MMP16 RNF38 EPB41L2 DBI KDM4A DSG2 TBC1D15 TJP1 ZHX1 TEF GNAL LIG4 SPATA6 ZNF558 SATB2 PCDHGA9 ETF1
KATNAL2 GATM PPP2R1A TMEM169 TSPAN12 GDF6 ABHD17C FAM241B GPR139 CENPVL3 SPATA18 SEC63 FGD5 FADS2 PAPSS1 MED12L ZNF415 ETV5 TMEM26 NOVA2 RHOB SYT13 SOX11 IL17RD TMCC1
DGKG RAB8B HS6ST2 CTNND2 PTOV1 PCSK1N FBXO11 CD99L2 INTU GRK3 NRXN2 ENPP5 KCNH7 FAM171A2 TDRD7 UNC5D PRKCB ITM2C IGSF22 CEP63 PIANP CILK1 NSDHL NSF LRP3
SPESP1 MYO6 AMPH HINT3 PLXNB3 HENMT1 TAGLN3 ZDHHC2 OTX2 ST6GALNAC5 GALNT12 VPS26B CTNNB1 FAIM2 TP53TG3F C3orf70 DHCR24 SEC61A2 POLR2B ZNF385A SGCA PRSS12 CLCN3 SLC35A5 FNIP2
ADCY6 LRRTM3 TRAK1 SLC35F1 KAZN CHRM1 ZSCAN16 RHBDF1 ZNF334 RNF10 PRMT2 SEMA5A B3GAT1 KCNQ2 RGS12 SCARB2 BTC FAT3 MAN2A2 TMEM59 SLC38A3 B4GAT1 AKR1C1 MTARC1 FABP7
ZDHHC11B ZNF26 CAMK1D MYH14 MAGEF1 IL17D PREX2 VGLL4 TMSB15B NF1 SOAT2 GABRB3 PCDHB9 ZNF462 ADGRB2 RAB6B SPRY2 CDYL2 GPR27 TSPAN33 SCAMP5 PROKR1 F7 KNDC1 PTCH1
PARM1 RALGAPA2 SYBU SYT12 TXNL1 RALYL METTL21A KIAA0319L SH3GL2 PSTK RAB39B CCDC127 UNC13B COIL KIF21A NOL4 TRIM2 BTBD17 PLAAT1 GALR1 CTXN2 MMP24OS ERGIC1 PIR CENPVL1
EGFLAM PLCE1 GABRB1 KIAA1143 MED29 LAMA1 KLF12 ADCY5 SLC35B2 HMGCS1 PGM3 DHH APPBP2 NLRP2 ABCA5 TMEM47 KIAA0408 DOCK3 DSC3 ZSWIM5 MYRF GCC1 ZNF117 FAM162B CADM3
WSCD1 IRX2 MECP2 PAPSS2 CDK14 EVC2 ADGRL4 TFCP2L1 ALKAL1 SORCS1 TSC22D3 LYNX1 HFM1 PCDH1 HS3ST3B1 ZBTB10 IFFO1 SARM1 RAB33A MEGF9 HECTD2 RNF146 PRKCA ZNF549 TLCD5
CNTN6 CACNG7 CHL1 AMIGO1 SRR GLT1D1 CACFD1 SEMA6D DAB2IP IDH1 CAND2 KIF5C CFAP300 SEMA4D CXCL14 EMC10 ADAM11 PTAR1 METAP1 ERGIC2 ICA1 TMEM215 SCHIP1 RTN3 PCGF5
GNAO1 TMEM9B TLR3 CRMP1 ELMOD2 SLC44A5 ZIC3 KIAA0319 NAAA CHADL MPP2 SLC7A3 ARHGEF7 TTC9 KCTD8 TSPAN18 LAMP3 PDIK1L PRKAA2 SHROOM2 TTBK1 PHACTR1 RNF19A ATF7IP2 EMILIN3
CDO1 ANKRD6 SFRP2 ZNF610 PPFIA2 PPP4R4 KCNA4 HMGCR ADAMTS9 EYA2 MRFAP1 CASQ1 CCKBR BAALC GLP1R WBP4 ASAH1 CA3 TRIB2 UST PARP8 MAD2L2 SGF29 DIPK1B CTXND1
ZNF785 C6orf118 GPR155 TBXT COMMD3-BMI1 CMTM5 MFAP3L AGGF1 SNX3 DYNC1I1 PCDH10 PALD1 DLGAP1 STEAP1B PHF24 CGN DNAJC18 ZDHHC15 GRAMD2B SRSF12 MAGI2 GSX2 BMX AXIN2 ZNF502
SH3GL1 SLITRK4 ZNF423 KIF21B UBL3 FIG4 GPR162 SLCO3A1 ZNF687 TMEM185A TMEM68 C5orf15 ZNF480 ANKRD10 RHBDD1 TMBIM6 STIM2 NUP43 POMGNT2 GPX7 PLCL2 ADGRL3 UGP2 ARL10 ZNF547
LRRN2 PTGR3 PRSS35 SPOCK3 RABGEF1 PHLPP1 RBM4 PRAME ZDHHC22 NRK ARB2A ARL3 KLHL14 CA10 ZNF429 TUBB2B KIF13B IRX6 OSBPL6 SLC19A1 THY1 ST6GALNAC3 CD200 KSR1 IMPG2
TUSC3 EPB41L5 ADGRB3 FBLL1 NCOA1 RAPGEF5 AARD EPHB3

Gene list: GSE139016 3 V 2 DISULFIRAM HUMAN
Study: GSE139016
